Organism: Homo sapiens
Source: Harmonizome dataset CMAP Signatures of Differentially Expressed Genes for Small Molecules
Set type: small molecule perturbation
Association: gene-small molecule associations by differential expression of gene following small molecule perturbation
Measurement: gene expression by microarray

Increased expression (99):
- ACACB (acetyl-CoA carboxylase beta)
- ADAMTS13 (ADAM metallopeptidase with thrombospondin type 1 motif 13)
- ADM (adrenomedullin)
- AKAP8L (A-kinase anchoring protein 8 like)
- ALPG (alkaline phosphatase, germ cell)
- ASAP3 (ArfGAP with SH3 domain, ankyrin repeat and PH domain 3)
- ASMT (acetylserotonin O-methyltransferase)
- C3orf18 (chromosome 3 open reading frame 18)
- CACNB2 (calcium voltage-gated channel auxiliary subunit beta 2)
- CD300A (CD300a molecule)
- CD74 (CD74 molecule)
- CD79B (CD79b molecule)
- CD82 (CD82 molecule)
- CDC25C (cell division cycle 25C)
- CDK6 (cyclin dependent kinase 6)
- CHRNA9 (cholinergic receptor nicotinic alpha 9 subunit)
- CIDEB (cell death inducing DFFA like effector b)
- CLEC4E (C-type lectin domain family 4 member E)
- COLEC10 (collectin subfamily member 10)
- CTF1 (cardiotrophin 1)
- DLC1 (DLC1 Rho GTPase activating protein)
- DOK5 (docking protein 5)
- DUSP10 (dual specificity phosphatase 10)
- DYRK1A (dual specificity tyrosine phosphorylation regulated kinase 1A)
- EDN1 (endothelin 1)
- FASTK (Fas activated serine/threonine kinase)
- FAT4 (FAT atypical cadherin 4)
- FBN1 (fibrillin 1)
- FCN2 (ficolin 2)
- FER1L4 (fer-1 like family member 4 (pseudogene))
- FZR1 (fizzy and cell division cycle 20 related 1)
- GPLD1 (glycosylphosphatidylinositol specific phospholipase D1)
- GPSM3 (G protein signaling modulator 3)
- H4C1 (H4 clustered histone 1)
- HCN2 (hyperpolarization activated cyclic nucleotide gated potassium and sodium channel 2)
- HDAC6 (histone deacetylase 6)
- HERC5 (HECT and RLD domain containing E3 ubiquitin protein ligase 5)
- HOXA10 (homeobox A10)
- HTR4 (5-hydroxytryptamine receptor 4)
- ICA1 (islet cell autoantigen 1)
- IGHA1 (immunoglobulin heavy constant alpha 1)
- IL20RA (interleukin 20 receptor subunit alpha)
- INPP5J (inositol polyphosphate-5-phosphatase J)
- KCTD17 (potassium channel tetramerization domain containing 17)
- KLHL25 (kelch like family member 25)
- LAT2 (linker for activation of T cells family member 2)
- LATS1 (large tumor suppressor kinase 1)
- LDB3 (LIM domain binding 3)
- LIF (LIF interleukin 6 family cytokine)
- LIMCH1 (LIM and calponin homology domains 1)
- LMNA (lamin A/C)
- MAPT (microtubule associated protein tau)
- MECOM (MDS1 and EVI1 complex locus)
- MOCS1 (molybdenum cofactor synthesis 1)
- MUC2 (mucin 2, oligomeric mucus/gel-forming)
- N4BP3 (NEDD4 binding protein 3)
- NAB1 (NGFI-A binding protein 1)
- NADK (NAD kinase)
- NFKBIL1 (NFKB inhibitor like 1)
- NR6A1 (nuclear receptor subfamily 6 group A member 1)
- OAS2 (2'-5'-oligoadenylate synthetase 2)
- OR2B6 (olfactory receptor family 2 subfamily B member 6)
- OSBPL10 (oxysterol binding protein like 10)
- PARD3 (par-3 family cell polarity regulator)
- PCSK6 (proprotein convertase subtilisin/kexin type 6)
- PIK3IP1 (phosphoinositide-3-kinase interacting protein 1)
- PLA2G6 (phospholipase A2 group VI)
- PML (PML nuclear body scaffold)
- POU4F1 (POU class 4 homeobox 1)
- PPP2R3B (protein phosphatase 2 regulatory subunit B''beta)
- PRAME (PRAME nuclear receptor transcriptional regulator)
- RAB3B (RAB3B, member RAS oncogene family)
- RAB6B (RAB6B, member RAS oncogene family)
- RANBP3 (RAN binding protein 3)
- RCAN3 (regulator of calcineurin 3)
- REPS1 (RALBP1 associated Eps domain containing 1)
- RNF122 (ring finger protein 122)
- SAPCD1 (suppressor APC domain containing 1)
- SDHB (succinate dehydrogenase complex iron sulfur subunit B)
- SDS (serine dehydratase)
- SETD1A (SET domain containing 1A, histone lysine methyltransferase)
- SGCG (sarcoglycan gamma)
- SH3BP2 (SH3 domain binding protein 2)
- SIRPA (signal regulatory protein alpha)
- SLC24A1 (solute carrier family 24 member 1)
- SLC24A2 (solute carrier family 24 member 2)
- STAT2 (signal transducer and activator of transcription 2)
- SVIL (supervillin)
- SYN2 (synapsin II)
- TBKBP1 (TBK1 binding protein 1)
- THNSL2 (threonine synthase like 2)
- TP53I11 (tumor protein p53 inducible protein 11)
- USP46 (ubiquitin specific peptidase 46)
- VAMP1 (vesicle associated membrane protein 1)
- VPS13C (vacuolar protein sorting 13 homolog C)
- WDR55 (WD repeat domain 55)
- YIF1B (Yip1 interacting factor homolog B, membrane trafficking protein)
- ZFP64 (ZFP64 zinc finger protein)
- ZNF76 (zinc finger protein 76)

Decreased expression (95):
H4C6, DMTN, MBNL3, TH, PDE12, GADD45G, ABCA7, IDI2-AS1, TRPV1, CYP4B1, HIKESHI, CARF, ELOVL4, ODAD2, CLK1, NOD1, TFAP4, POLH, TRAPPC13, LOC390998, SIRT6, H3C2, CCDC121, GLS2, SYBU,
FAM184A, KCNN4, CYP1A1, MYOZ3, MPP3, ZNF37BP, PTPN14, USB1, TRMT2A, AGMAT, CORO7, C1orf105, CEP112, TRIM36, FAM30A, SLC12A5, XKR8, TLN1, STEEP1, POLL, XRCC2, ALS2CL, C14orf93, PILRB, RCBTB2,
C1orf159, ARHGEF16, IRF2BP1, NECTIN3, SSBP3, PC, GPRIN2, GEMIN8, SPSB1, PLPPR1, NPIPB15, CPSF7, ZNF639, SREK1IP1, KBTBD11, ETV6, PRKAB2, ARHGAP10, TBC1D19, POLR1F, MUL1, SMG1, LNPEP, RPS6KA1, TFF2,
CYP2R1, ACADSB, ARSB, GPX2, TNS2, SKIC2, RLN1, LOC729164, PTPRU, NME6, FOSL1, AFAP1, MATCAP2, RETN, TMA16, ZNF324, CCDC85C, BTF3P12, DNAJA4, RNPEPL1

Set: molsidomine-2862
